Organism: Homo sapiens
Source: Enrichr library LINCS L1000 Chem Pert
Set type: genes differentially expressed after treatment with a drug or compound
Resource: https://clue.io/

Up-regulated or higher (48):
- CCL18 (C-C motif chemokine ligand 18)
- NPRL3 (NPR3 like, GATOR1 complex subunit)
- LMO4 (LIM domain only 4)
- DCAF8 (DDB1 and CUL4 associated factor 8)
- ATP2C1 (ATPase secretory pathway Ca2+ transporting 1)
- LGALS8 (galectin 8)
- MBOAT7 (membrane bound acylglycerophosphatidylinositol O-acyltransferase MBOAT7)
- LHCGR (luteinizing hormone/choriogonadotropin receptor)
- RELB (RELB proto-oncogene, NF-kB subunit)
- C2CD5 (C2 calcium dependent domain containing 5)
- TAF1A (TATA-box binding protein associated factor, RNA polymerase I subunit A)
- GADD45B (growth arrest and DNA damage inducible beta)
- MAMLD1 (mastermind like domain containing 1)
- ZXDC (ZXD family zinc finger C)
- CYP2C9 (cytochrome P450 family 2 subfamily C member 9)
- ARHGEF3 (Rho guanine nucleotide exchange factor 3)
- PLP1 (proteolipid protein 1)
- KATNA1 (katanin catalytic subunit A1)
- PRPF18 (pre-mRNA processing factor 18)
- LAMC3 (laminin subunit gamma 3)
- OGT (O-linked N-acetylglucosamine (GlcNAc) transferase)
- SLC29A1 (solute carrier family 29 member 1 (Augustine blood group))
- MOG (myelin oligodendrocyte glycoprotein)
- TCTN1 (tectonic family member 1)
- JPT2 (Jupiter microtubule associated homolog 2)
- DNMT1 (DNA methyltransferase 1)
- YME1L1 (YME1 like 1 ATPase)
- XPNPEP1 (X-prolyl aminopeptidase 1)
- C14orf93 (chromosome 14 open reading frame 93)
- SOS2 (SOS Ras/Rho guanine nucleotide exchange factor 2)
- CTNNAL1 (catenin alpha like 1)
- ABHD6 (abhydrolase domain containing 6, acylglycerol lipase)
- HLF (HLF transcription factor, PAR bZIP family member)
- CDH3 (cadherin 3)
- ITCH (itchy E3 ubiquitin protein ligase)
- MRM2 (mitochondrial rRNA methyltransferase 2)
- SQLE (squalene epoxidase)
- KCND3 (potassium voltage-gated channel subfamily D member 3)
- NR4A3 (nuclear receptor subfamily 4 group A member 3)
- IFT122 (intraflagellar transport 122)
- INF2 (inverted formin 2)
- PLSCR2 (phospholipid scramblase 2)
- ING1 (inhibitor of growth family member 1)
- EDEM1 (ER degradation enhancing alpha-mannosidase like protein 1)
- SLC30A10 (solute carrier family 30 member 10)
- CXCR4 (C-X-C motif chemokine receptor 4)
- RAD50 (RAD50 double strand break repair protein)
- ELAVL4 (ELAV like RNA binding protein 4)

Down-regulated or lower (27):
ALOX5AP, AP1M2, API5, AQP1, ATP2A3, BCR, CACNA1I, CDC14A, CEP97, CLDN7, CLEC4M, CLPX, CPNE6, DDX23, DHRS2, DSCR4, EHD1, EHMT1, ERBB2, ERVMER34-1, GRTP1, GZMK, MTFR1, NFIL3, NOS3,
NTRK2, PVR

Set: CPC003 HCC515 24H-testosterone propionate-10.0
